KPNA6
Homo sapiens, CM4AI KOLF21J CRISPRi Gene Perturbation Atlas, Harmonizome

Up-regulated genes (223):
ACVR2A, ADAT3, ADH1A, ADORA1, ADTRP, AGAP2, AK1, APOBEC3A, APOBEC3H, APOBR, ARMCX5-GPRASP2, ASB18, ASIC3, ATOH8, B3GNT8, BID, BTBD19, C20orf204, C9orf57, CAPN7, CCDC13, CD19, CEP295NL, CHST5, CIBAR2,
CIMIP5, CKM, CNTF, CNTNAP4, COL9A2, CPAP, CRH, CRISPLD1, CRMP1, CRYGA, CXCL2, CYFIP1, CYLC2, CYSLTR1, DBH, DCAF10, DEFA6, DISP1, DMP1, DMRT2, DNAJC5G, DQX1, DROSHA, DUSP7, DUXB,
EFCC1, EIF1B, EIF2S3B, EIF6, ELMOD3, ELOA2, ENTHD1, EPHB3, EREG, ERVV-1, ETS1, FABP9, FAM228A, FBXO40, FOLR1, FOXC1, FOXG1, FOXR1, FUT3, FUT6, GABRA6, GATA1, GATA4, GATA6, GMPPB,
GNAT3, GOLGA6C, GOLGA8K, GOLGA8S, GOLGA8T, GPR75, GRHL1, H2BC3, H3C14, HAPLN2, HEPACAM, HLA-DOB, HSPB7, IDH1, IGFBP4, IGSF22, ITGB3, ITGBL1, KCNA1, KCNA2, KIFC2, KLHL17, KLK11, LANCL3, LDHC,
LIMK1, LINC02798, LONRF3, LRRC25, LRRC36, LRRC46, LRRC73, LY6H, LY6S, MCCD1, MCM10, MCTP1, MED9, MLC1, MORC1, MRI1, MTMR11, MTREX, MX1, MYF5, MYF6, MYO16, NDUFA9, NHERF4, NKAPD1,
NLRP6, NLRP8, NMUR2, NPC1L1, NPIPB8, NR1H4, OAS2, OPRL1, OR3A3, OR56A3, OR6J1, OTOF, OTP, PAGE2B, PATE4, PAX7, PCDHGA11, PCDHGA2, PCDHGA9, PIRT, PITX3, PLAGL2, PNLIPRP3, PRSS50, PTPRH,
PXK, QRFP, RAB40AL, RAG2, RASAL3, RAX2, RBM46, RIBC2, RNASE7, RNF180, ROPN1B, RPL13A, RPS11, S100B, SEZ6L, SLA, SLC19A1, SLC25A31, SLC26A1, SLC26A4, SLC39A12, SLC39A2, SLC39A5, SLC49A3, SLC7A13,
SLFN11, SMAGP, SMC2, SPDYE11, SPDYE9, SPINK2, SPMIP1, SPZ1, STUM, SULT2A1, SYNE2, SYTL4, TBX20, TGM7, TIAL1, TMC8, TMEM121, TMEM176A, TMEM235, TNFSF12, TRPM7, TSGA13, TYW1, UCP2, UGT2A1,
UPK3BL2, UROC1, USP5, USP50, VCX3B, VXN, WDR87, WNT9B, XAF1, XCL1, YEATS2, ZBED6, ZBTB16, ZC3H11A, ZC3H11B, ZFHX4, ZNF28, ZNF284, ZNF365, ZNF441, ZNF705A, ZNF714, ZNF98
